Gene set: cefmetazole
Species: Homo sapiens
Database: Harmonizome dataset LINCS L1000 CMAP Chemical Perturbation Consensus Signatures
Set type: small molecule perturbation
Association: gene-small molecule associations by differential expression of gene following small molecule perturbation
Measurement: gene expression by L1000 assay

Increased expression (3):
- COQ8A (coenzyme Q8A)
- STAT5B (signal transducer and activator of transcription 5B)
- SLC5A6 (solute carrier family 5 member 6)

Decreased expression (4):
NPEPL1, DFFB, CT62, WASHC4
